# CPC008 A375 24H-ncgc00188714-01-10.0

Organism: Homo sapiens
Source: Enrichr library LINCS L1000 Chem Pert
Set type: genes differentially expressed after treatment with a drug or compound
Resource: https://clue.io/

Up-regulated or higher (85):
MSX1 PLSCR2 CYP1A2 NQO2 NTRK1 ZNF33B WFDC8 ANKRA2 CDK17 GPRASP3 MEAK7 TGM2 SQLE LGALS8 APOBEC3B HOXD3 ARHGEF10 LOX APOBEC3A SRGN FOXM1 CCNC AASS DECR2 GYG2
TDRD3 ATP6V0C SLC27A3 COIL KCNQ1 ATP2C1 DSN1 NRL SOD2 SLC38A6 SLC38A7 ZSWIM1 ULK2 MRM2 KLRD1 CYP3A43 SLC30A10 CLEC16A ITGB1BP2 TSR3 COL10A1 IQCH MLNR PLPPR2 IGSF3
IGKC ART3 PLXDC1 POU3F2 VEGFA AOX1 RNASEH2A KERA NRIP3 PPP6R1 CCKBR OTOF SPINK2 IGHM ZFAND5 SLC29A1 KLHL26 CHML LIMCH1 ITGA2B PRX PRPF18 FBLN2 ZWILCH CFLAR
APEH FGA PPP1R26 SRC PAGR1 EPHB2 YWHAE IMPG1 ZNF443 C1orf56

Down-regulated or lower (122):
- AASDHPPT (aminoadipate-semialdehyde dehydrogenase-phosphopantetheinyl transferase)
- ABCG1 (ATP binding cassette subfamily G member 1)
- ABCG4 (ATP binding cassette subfamily G member 4)
- ABLIM1 (actin binding LIM protein 1)
- ABR (ABR activator of RhoGEF and GTPase)
- ACAT2 (acetyl-CoA acetyltransferase 2)
- ACTB (actin beta)
- ACTC1 (actin alpha cardiac muscle 1)
- ADAM5 (ADAM metallopeptidase domain 5 (pseudogene))
- ADM (adrenomedullin)
- ADRB2 (adrenoceptor beta 2)
- AFM (afamin)
- AGAP2 (ArfGAP with GTPase domain, ankyrin repeat and PH domain 2)
- AGPAT1 (1-acylglycerol-3-phosphate O-acyltransferase 1)
- AKTIP (AKT interacting protein)
- ANK1 (ankyrin 1)
- ANK2 (ankyrin 2)
- ANXA3 (annexin A3)
- ARHGAP25 (Rho GTPase activating protein 25)
- ASIC2 (acid sensing ion channel subunit 2)
- ASPM (assembly factor for spindle microtubules)
- ATP2B1 (ATPase plasma membrane Ca2+ transporting 1)
- ATP2C1 (ATPase secretory pathway Ca2+ transporting 1)
- ATPAF2 (ATP synthase mitochondrial F1 complex assembly factor 2)
- B4GALT1 (beta-1,4-galactosyltransferase 1)
- BACE2 (beta-secretase 2)
- BHLHE40 (basic helix-loop-helix family member e40)
- BLVRA (biliverdin reductase A)
- CASP5 (caspase 5)
- CCDC33 (coiled-coil domain containing 33)
- CCDC40 (coiled-coil domain 40 molecular ruler complex subunit)
- CCHCR1 (coiled-coil alpha-helical rod protein 1)
- CCL5 (C-C motif chemokine ligand 5)
- CD63 (CD63 molecule)
- CDK1 (cyclin dependent kinase 1)
- CDK13 (cyclin dependent kinase 13)
- CEP83 (centrosomal protein 83)
- CGGBP1 (CGG triplet repeat binding protein 1)
- CHEK1 (checkpoint kinase 1)
- CISD1 (CDGSH iron sulfur domain 1)
- CLCN6 (Cl-/H+ antiporter 6)
- CLCN7 (Cl-/H+ antiporter 7)
- COASY (Coenzyme A synthase)
- CORO1A (coronin 1A)
- CPNE6 (copine 6)
- CRCT1 (cysteine rich C-terminal 1)
- CRYGA (crystallin gamma A)
- CRYGB (crystallin gamma B)
- CRYGC (crystallin gamma C)
- CYLD (CYLD lysine 63 deubiquitinase)
- CYP4B1 (cytochrome P450 family 4 subfamily B member 1)
- DCAF7 (DDB1 and CUL4 associated factor 7)
- DCP1A (decapping mRNA 1A)
- DCPS (decapping enzyme, scavenger)
- DENR (density regulated re-initiation and release factor)
- DEPDC5 (DEP domain containing 5, GATOR1 subcomplex subunit)
- DHRS2 (dehydrogenase/reductase 2)
- DUX1 (double homeobox 1)
- DYNLL1 (dynein light chain LC8-type 1)
- DYRK2 (dual specificity tyrosine phosphorylation regulated kinase 2)
- E2F2 (E2F transcription factor 2)
- EBP (EBP cholestenol delta-isomerase)
- EEF1D (eukaryotic translation elongation factor 1 delta)
- EFCAB11 (EF-hand calcium binding domain 11)
- EHMT1 (euchromatic histone lysine methyltransferase 1)
- ELAVL1 (ELAV like RNA binding protein 1)
- EPAS1 (endothelial PAS domain protein 1)
- ERAP1 (endoplasmic reticulum aminopeptidase 1)
- EWSR1 (EWS RNA binding protein 1)
- EZH1 (enhancer of zeste 1 polycomb repressive complex 2 subunit)
- FAM50B (family with sequence similarity 50 member B)
- FFAR2 (free fatty acid receptor 2)
- FKBP15 (FKBP prolyl isomerase family member 15)
- FMO2 (flavin containing dimethylaniline monoxygenase 2)
- FNDC3A (fibronectin type III domain containing 3A)
- FST (follistatin)
- FXYD5 (FXYD domain containing ion transport regulator 5)
- GABRB3 (gamma-aminobutyric acid type A receptor subunit beta3)
- GABRG2 (gamma-aminobutyric acid type A receptor subunit gamma2)
- GFI1B (growth factor independent 1B transcriptional repressor)
- GPD2 (glycerol-3-phosphate dehydrogenase 2)
- GUF1 (GTP binding elongation factor GUF1)
- GYPA (glycophorin A (MNS blood group))
- H4C4 (H4 clustered histone 4)
- HK1 (hexokinase 1)
- HMGCR (3-hydroxy-3-methylglutaryl-CoA reductase)
- HMGCS1 (3-hydroxy-3-methylglutaryl-CoA synthase 1)
- IGFBP1 (insulin like growth factor binding protein 1)
- INPP1 (inositol polyphosphate-1-phosphatase)
- KHDC4 (KH domain containing 4, pre-mRNA splicing factor)
- LIN7A (lin-7 cell polarity scaffold A)
- LSR (lipolysis stimulated lipoprotein receptor)
- MAPKAPK5 (MAPK activated protein kinase 5)
- MELK (maternal embryonic leucine zipper kinase)
- METRN (meteorin, glial cell differentiation regulator)
- MRPS16 (mitochondrial ribosomal protein S16)
- MTCL1 (microtubule crosslinking factor 1)
- NALF2 (NALCN channel auxiliary factor 2)
- NOP16 (NOP16 nucleolar protein)
- NSUN6 (NOP2/Sun RNA methyltransferase 6)
- PGRMC1 (progesterone receptor membrane component 1)
- PIN1 (peptidylprolyl cis/trans isomerase, NIMA-interacting 1)
- POLE2 (DNA polymerase epsilon 2, accessory subunit)
- PPWD1 (peptidylprolyl isomerase domain and WD repeat containing 1)
- PRB1 (proline rich protein BstNI subfamily 1)
- PTGER3 (prostaglandin E receptor 3)
- PYGL (glycogen phosphorylase L)
- RAB11FIP2 (RAB11 family interacting protein 2)
- RAB4A (RAB4A, member RAS oncogene family)
- RASGRF1 (Ras protein specific guanine nucleotide releasing factor 1)
- RRP12 (ribosomal RNA processing 12 homolog)
- SLC37A4 (solute carrier family 37 member 4)
- SMARCA4 (SWI/SNF related BAF chromatin remodeling complex subunit ATPase 4)
- SMC4 (structural maintenance of chromosomes 4)
- SMYD3 (SET and MYND domain containing 3)
- TMCO1 (transmembrane and coiled-coil domains 1)
- TMEM109 (transmembrane protein 109)
- TPD52L2 (TPD52 like 2)
- USP7 (ubiquitin specific peptidase 7)
- WASHC4 (WASH complex subunit 4)
- ZDHHC6 (zDHHC palmitoyltransferase 6)
- ZNF586 (zinc finger protein 586)
